BRD-A56592690_PX12_A375_6.0_h_30.0_um
Homo sapiens, Harmonizome dataset LINCS L1000 CMAP Signatures of Differentially Expressed Genes for Small Molecules

Set type: small molecule perturbation
Association: gene-small molecule associations by differential expression of gene following small molecule perturbation
Measurement: gene expression by L1000 assay

Increased expression (15):
- DPYSL3 (dihydropyrimidinase like 3)
- SHB (SH2 domain containing adaptor protein B)
- IFIT1 (interferon induced protein with tetratricopeptide repeats 1)
- DKK3 (dickkopf Wnt signaling pathway inhibitor 3)
- ARNT2 (aryl hydrocarbon receptor nuclear translocator 2)
- TNNT1 (troponin T1, slow skeletal type)
- FABP1 (fatty acid binding protein 1)
- CDC42EP3 (CDC42 effector protein 3)
- CD52 (CD52 molecule)
- GAS6 (growth arrest specific 6)
- MEIS2 (Meis homeobox 2)
- NUPR1 (nuclear protein 1, transcriptional regulator)
- ANPEP (alanyl aminopeptidase, membrane)
- DIPK1A (divergent protein kinase domain 1A)
- P3H2 (prolyl 3-hydroxylase 2)

Decreased expression (15):
1060P11.3 AKR1C2 COL9A3 FABP7 FOXC1 FOXO1 GAS7 GCLC NET1 S100B SELENOP SLC16A7 STAT3 TMEM47 UPK1B
